Activity-dependent Synaptic AMPA Receptor Removal CHDI115
Mus musculus, Enrichr library HDSigDB Mouse 2021

Set type: gene signatures collected for Huntington's disease research
Resource: https://www.hdinhd.org/

Genes (90):
- Prkcq (protein kinase C, theta)
- Ppp3ca (protein phosphatase 3, catalytic subunit, alpha isoform)
- Prkca (protein kinase C, alpha)
- Grm5 (glutamate receptor, metabotropic 5)
- Ppp1r1a (protein phosphatase 1, regulatory inhibitor subunit 1A)
- Gria3 (glutamate receptor, ionotropic, AMPA3 (alpha 3))
- Gria1 (glutamate receptor, ionotropic, AMPA1 (alpha 1))
- Grip1 (glutamate receptor interacting protein 1)
- Ap2a2 (adaptor-related protein complex 2, alpha 2 subunit)
- Itpr2 (inositol 1,4,5-triphosphate receptor 2)
- Arc (activity regulated cytoskeletal-associated protein)
- Cltb (clathrin light chain B)
- Dnm2 (dynamin 2)
- Syne1 (spectrin repeat containing, nuclear envelope 1)
- Itpr1 (inositol 1,4,5-trisphosphate receptor 1)
- Nptxr (neuronal pentraxin receptor)
- Ppp1cc (protein phosphatase 1 catalytic subunit gamma)
- Grin2b (glutamate receptor, ionotropic, NMDA2B (epsilon 2))
- Prkcz (protein kinase C, zeta)
- Eef2 (eukaryotic translation elongation factor 2)
- Pip5k1c (phosphatidylinositol-4-phosphate 5-kinase, type 1 gamma)
- Ppp2ca (protein phosphatase 2 (formerly 2A), catalytic subunit, alpha isoform)
- Itpr3 (inositol 1,4,5-triphosphate receptor 3)
- Prkd2 (protein kinase D2)
- Prkcg (protein kinase C, gamma)
- Grin2c (glutamate receptor, ionotropic, NMDA2C (epsilon 3))
- Actr3 (ARP3 actin-related protein 3)
- Cltc (clathrin heavy chain)
- Arpc1b (actin related protein 2/3 complex, subunit 1B)
- Akap5 (A kinase anchor protein 5)
- Prkd1 (protein kinase D1)
- Ppp3cc (protein phosphatase 3, catalytic subunit, gamma isoform)
- Hpca (hippocalcin)
- Fmr1 (fragile X messenger ribonucleoprotein 1)
- Calm2 (calmodulin 2)
- Ppp3cb (protein phosphatase 3, catalytic subunit, beta isoform)
- Plcb2 (phospholipase C, beta 2)
- Prkce (protein kinase C, epsilon)
- Caly (calcyon neuron-specific vesicular protein)
- Grin2d (glutamate receptor, ionotropic, NMDA2D (epsilon 4))
- Arpc2 (actin related protein 2/3 complex, subunit 2)
- Arpc5 (actin related protein 2/3 complex, subunit 5)
- Prkcb (protein kinase C, beta)
- Calm1 (calmodulin 1)
- Actg1 (actin, gamma, cytoplasmic 1)
- Napb (N-ethylmaleimide sensitive fusion protein attachment protein beta)
- Adam17 (a disintegrin and metallopeptidase domain 17)
- Plcb1 (phospholipase C, beta 1)
- Arpc1a (actin related protein 2/3 complex, subunit 1A)
- Rala (Ras like proto-oncogene A)
- Grm1 (glutamate receptor, metabotropic 1)
- Gnaq (guanine nucleotide binding protein, alpha q polypeptide)
- Atad1 (ATPase family, AAA domain containing 1)
- Ap2m1 (adaptor-related protein complex 2, mu 1 subunit)
- Dnm3 (dynamin 3)
- Arpc3 (actin related protein 2/3 complex, subunit 3)
- Grin1 (glutamate receptor, ionotropic, NMDA1 (zeta 1))
- Eef2k (eukaryotic elongation factor-2 kinase)
- Nptx2 (neuronal pentraxin 2)
- Ppp1cb (protein phosphatase 1 catalytic subunit beta)
- Gria2 (glutamate receptor, ionotropic, AMPA2 (alpha 2))
- Prkcd (protein kinase C, delta)
- Grin2a (glutamate receptor, ionotropic, NMDA2A (epsilon 1))
- Sh3gl3 (SH3-domain GRB2-like 3)
- Prkci (protein kinase C, iota)
- Plcb4 (phospholipase C, beta 4)
- Ap2s1 (adaptor-related protein complex 2, sigma 1 subunit)
- Ppp2cb (protein phosphatase 2 (formerly 2A), catalytic subunit, beta isoform)
- Nsf (N-ethylmaleimide sensitive fusion protein)
- Prkd3 (protein kinase D3)
- Ap2a1 (adaptor-related protein complex 2, alpha 1 subunit)
- Map1b (microtubule-associated protein 1B)
- Ppp1ca (protein phosphatase 1 catalytic subunit alpha)
- Nptx1 (neuronal pentraxin 1)
- Pick1 (protein interacting with C kinase 1)
- Clta (clathrin light chain A)
- Actr3b (ARP3 actin-related protein 3B)
- Plcb3 (phospholipase C, beta 3)
- Prkch (protein kinase C, eta)
- Ush1c (USH1 protein network component harmonin)
- Arpc4 (actin related protein 2/3 complex, subunit 4)
- Calm3 (calmodulin 3)
- Ap2b1 (adaptor-related protein complex 2, beta 1 subunit)
- Actb (actin, beta)
- Ralbp1 (ralA binding protein 1)
- Gria4 (glutamate receptor, ionotropic, AMPA4 (alpha 4))
- Iqsec1 (IQ motif and Sec7 domain 1)
- Actr2 (actin related protein 2)
- Dlg4 (discs large MAGUK scaffold protein 4)
- Arf6 (ARF GTPase 6)
